Organism: Homo sapiens
Source: Harmonizome dataset LINCS L1000 CMAP Signatures of Differentially Expressed Genes for Small Molecules
Set type: small molecule perturbation
Association: gene-small molecule associations by differential expression of gene following small molecule perturbation
Measurement: gene expression by L1000 assay

Increased expression (81):
ATF3, TLCD3A, BNIP3L, IL6, SLC2A1, FOSL1, FAM13A, MLF1, KLF4, P4HA1, BNIP3, CDKN1A, CRLF1, STC2, SPAG4, ENO1, FADS1, NAMPT, PGM1, PPFIA4, INSIG2, SLC2A3, TNIP1, PDK1, MAFF,
BHLHE40, CXCL8, MUC5B, NREP, SCD, FXYD3, PGK1, SFN, AK4, TSPAN8, PPP1R3C, PFKP, NPTX2, TMEM45A, COXFA4L2, SESN1, GPI, DPYSL2, SLC16A3, IER3, DUSP5, YBX3, BLCAP, FOS, RNASE1,
HILPDA, VEGFA, ENO2, MXI1, P4HA2, ALDOC, NFIL3, SIK1, TSC22D3, PLOD2, EGLN3, F13A1, FAM162A, ADM, FGFR3, FST, MT1M, 1060P11.3, HK2, DHRS2, GADD45B, AGR2, TF, FOSB, DDIT4,
PLAGL1, CKB, KDM3A, STC1, GADD45A, NDRG1

Decreased expression (20):
CEP55, AURKA, UBE2S, KPNA2, ATF5, MMP9, TOP2A, COL3A1, HMGB3, ASPM, EFNB2, KANK1, CCNF, KIF14, CHI3L1, PLK1, NRP1, UBE2C, KIF20A, CDC25B

Gene list: BRD-K44432556_-666_MCF7_6.0_h_10.0_um
